RUNX3
Homo sapiens, Harmonizome dataset LINCS L1000 CMAP CRISPR Knockout Consensus Signatures

runt-related transcription factor 3. This gene encodes a member of the runt domain-containing family of transcription factors. A heterodimer of this protein and a beta subunit forms a complex that binds to the core DNA sequence 5'-PYGPYGGT-3' found in a number of enhancers and promoters, and can either activate or suppress transcription. It also interacts with other transcription factors. It functions as a tumor suppressor, and the gene is frequently deleted or transcriptionally silenced in cancer. Multiple transcript variants encoding different isoforms have been found for this gene. [provided by RefSeq, Jul 2008] (NCBI Entrez Gene Database, 864)

Link: https://ncbi.nlm.nih.gov/gene/864
Set type: gene perturbation
Association: gene-gene associations by differential expression of gene A following perturbation of gene B
Measurement: gene expression by L1000 assay

Increased expression (250):
CA2 ARID4A TM9SF3 NMU CD40 SELENOP FABP7 ACAT2 SELENBP1 LYZ SIRT3 JCHAIN ID1 CFI ASNS MSMO1 POLE2 SLC4A4 DHCR24 NDFIP1 SST ATAD2 DEFB1 CETN2 TPM4
GLO1 NPTX2 IFITM1 IFITM3 MEIS2 CHI3L1 FOXG1 RAD54B GATM PSAT1 TRMT5 PTK2 PRDX2 TRAM1 SORD FOXF1 CDC42 NQO1 RAB20 PLK1 CCNA2 COL1A2 EIF5A RARRES1 IMPA2
TSPAN6 ARMCX2 ADCY3 NUSAP1 PLP1 SGCB FCGBP NUDT21 TCF21 SERPINB8 MDFIC P3H2 AKR7A2 GDI2 HAMP SPON1 PDZD2 DIRAS3 CXCL12 PON2 COL6A2 SCNN1A AKR7A3 INSIG1 CPE
SUB1 ANOS1 PLGRKT DUT GAP43 NES DEPDC1 PSIP1 H1-10 GPR65 LACTB2 H2AX KIF11 MAD2L1 DPYSL3 GPR37 CADM1 PBK HHEX HOPX ID3 LAMP5 COMMD10 KIF5C DLGAP5
MUC5AC ACP3 CHEK2 TNNT1 ERLIN2 HSDL2 NLRP2 EPAS1 ME2 NHERF1 FANCG MAT2B CALR WFDC2 ASH2L NBL1 MT1E RTN1 RCN2 IDI1 STOML2 STMN2 HLA-DQA1 CDKN2C MSH2
TFPI ATP5F1C DOK5 ARL6IP1 PRKAR2B TAF9B COQ2 CCNE2 FCER1A IL10RB MEN1 AURKB LGALS1 MSLN NPY EXOC5 LEPR TMSB15A FLRT3 SLC15A2 TYRO3 MNDA STOM C1QA ASF1B
GET1 MBOAT7 SUCLG2 FTO DYNLT3 RBM38 PTPRN2 BST2 HMMR CPVL GOLM1 CAPZA2 HSPA8 CMTM6 GEMIN2 CD99 TSPAN8 ANXA6 COL6A1 PLA2G2A DHCR7 CCR5 RUVBL1 MAGEH1 PDE4B
DHRS2 SUSD4 SPARC RPA3 IFITM2 CCT5 HMGB2 GNAS DDX11 BMPR1A PEG3 MYBPC1 TSPAN13 RHOA NIBAN1 CA11 DAZAP2 HOXB6 GINS1 ANKS1B TMEM230 MOCS2 TFDP1 LAPTM5 TMEM254
PSRC1 NIPSNAP2 SPOCK2 RNASET2 POT1 STK17A TMEM14B PRF1 MAGT1 ADI1 HGSNAT TUBA1A CNOT8 PSMD10 GPM6B CTSC SMC2 RNASEH2A GSTM3 TCTN3 DCXR TLR3 MPP1 YME1L1 FOLR1
DDOST DHDDS KLRB1 ACSF2 TPX2 ZDHHC4 GPM6A PTGS1 PGD P4HB NRGN BIRC5 SCAMP1 DCK NDP TMOD1 DLK1 ACTB ARG2 B3GNT1 OAZ1 ARPP19 HAUS4 CCK RNF130

Decreased expression (249):
GAPDH, USP7, APOD, SCGB2A2, DNMT3A, S100A9, SCGB1D2, MAFB, TOX3, TIMP3, FABP4, POLG2, KRT14, NEAT1, BTG1, GADD45A, IPO13, BRD2, LAMC2, S100A12, DUSP6, INHBA, S100A8, MTUS1, SPOCK1,
NUPR1, MGP, SMAD7, DSP, GNA11, AKR1C1, CIAO3, PCDH9, HSPA1A, S100P, CCL20, SERPINB5, COMP, SAFB2, MMP9, AKR1C2, SLC26A2, RRAGD, BRD4, INPP4B, GPNMB, NPIPA1, REV3L, MYLIP, CCL19,
HIP1R, TNC, DPEP1, LGR5, MAGEA3, CEL, ZNF281, CYP27B1, SLC20A1, NT5E, CD36, SNAI2, TSC22D2, CLCN7, HOXC10, SCGB2A1, CA12, SERPINB2, GLOD4, RABEP2, RRAGC, KRT15, NOTCH1, MAFG, KRT6A,
MYH11, CYFIP2, CCL21, NOP53, PRAME, MIR22HG, LRRFIP1, SWAP70, KRT23, FNDC3B, PLA1A, CUX1, LEF1, MFAP5, TNFRSF10B, ENAH, PKD1P1, TPSAB1, TGFBI, HMGCS2, MMP1, DUSP4, PELI1, AGR2, KLHL24,
POSTN, MAP7, SCPEP1, SERPINF1, RGS16, SLIT1, ISG20, KMT5B, ARHGEF18, ELOB, LUC7L, ZCCHC8, ASAP2, TULP4, DUSP7, MICAL2, EPS8, EIF6, REXO2, SAMD4A, TPST1, GREM1, CTSD, VCAN, MAPKBP1,
CRISP3, EIF5B, CAST, ASPN, IL6R, TBC1D8, CFP, MINK1, AP3D1, COL15A1, CTSA, SPINK1, SYNE1, NDRG1, NFAT5, HOXC6, AZU1, MITF, TAF1D, ANKRD11, LIMS1, NAA60, PLXNA1, GOLGA8A, RRP12,
PTPRD, PNN, AKAP8, ZBTB7A, F5, PLCB4, CMAHP, OSR2, SFRP4, IER5, ABCA1, CD9, MID1, IKBKE, DNAJC2, SFN, NAV2, TFF3, LONP2, NCOR2, SAT1, LIPG, STK26, MED13, KRT5,
MYO6, NME3, CTSG, SQSTM1, ELF5, LRP4, SLC2A6, POLR1D, QPCT, THBS1, TXLNA, VEGFA, PPP1R14B, PDXDC1, UQCRH, MFAP3L, ARID5B, CXCL3, FTSJ3, TPP2, JARID2, MGLL, MGRN1, MMP19, ATG3,
ARID4B, UPF3A, NOTCH3, WASL, MAPK8IP3, PRG2, FXR1, MYH9, TNFAIP3, ROBO1, UXT, KRT6B, DNAJB2, VTN, BAG3, DAAM1, SART1, ERG, ITGA6, NBPF10, RUBCN, EP300, CLEC3B, PPFIA1, PFDN2,
PMP22, ABCG1, SIKE1, NFKB1, SF3B2, ECM1, PRRC2C, LAMB3, CDKN1A, TRIM29, CEP350, DCLK1, EIF2AK3, IGF2R, COL7A1, RAI14, TIMM13, SOX4, MCM2, EHD1, PUM1, IRAG2, AEBP1, USP47
